Organism: Homo sapiens
Source: CM4AI KOLF21J CRISPRi Gene Perturbation Atlas, Harmonizome

Up-regulated genes (232):
ACKR2, ACTC1, ACTL8, ADA2, ADAD2, ADGB, ADGRD1, AGTR1, AKR7A3, ALDH5A1, AMDHD1, ANKRD33, ANKS4B, APOA2, ARFGAP1, ARFIP1, ARL11, ARMCX5-GPRASP2, ARSK, ASB4, ASCL2, ATOH1, ATOH8, BAALC, BIN2,
BPIFC, BRICD5, BSND, BTG4, C17orf78, C1QTNF9, C6orf58, CALCOCO1, CALML6, CASP3, CCDC169, CCN3, CCNI2, CCR3, CD160, CFAP119, CFAP73, CHEK1, CHP1, CLEC9A, CNGB1, CNR2, CORO2B, CROCC2, CRTAM,
CRYAA, CWH43, CYB561D1, CYFIP1, CYP2D6, CYP4A22, DES, DKK1, DKK2, DLX3, DNAJB1, DNAJC22, DNASE2B, EBF3, EDN2, EIF2AK4, ELOVL3, EPHA5, ESR1, F7, FETUB, FGD2, FNDC11, FRMPD1, GASK1B,
GBP3, GJA3, GNAT2, GOLGA8O, GPR179, GPR85, H2BC5, H3C13, HAMP, HBEGF, HEY1, HTD2, HUS1B, IGFBP1, IL33, IL7, INSYN1, IP6K3, IRF6, ISLR2, ISM1, ITGB2, ITPKA, JSRP1, KCNC2,
KCNIP3, KCTD8, KIAA1755, KLHDC1, KLHL10, KRT15, KRT80, LDHAL6B, LHB, LIPC, LMX1A, LONRF3, LRP11, LRRC24, LST1, LY6G6C, MAEL, MAK16, MAMDC4, MED27, MEPE, MGAT4A, MLN, MPIG6B, MPL,
MS4A13, MTNR1B, MYH6, MYOM3, NFAM1, NFILZ, NHLRC1, NIPAL4, NPIPB11, NPPA, NYX, OOEP, OR52N2, OR7A17, OSGEPL1, OSR2, OTOL1, PALMD, PARP15, PAX2, PBOV1, PCDHA4, PCDHGA3, PCDHGB3, PCDHGB5,
PECAM1, PGAM2, PITX3, PKP1, PLA2G1B, PRAF2, PRH2, PRR20G, PRR35, PTGIR, PTGS1, RANBP1, RASA4B, RGN, RGS11, RGS8, RHOBTB1, RIPPLY2, RSPH1, RTN4RL1, RTP4, RUNDC1, S100A4, SAMM50, SEMA4F,
SERTM2, SH3GLB1, SHB, SLC10A4, SLC10A7, SLC16A11, SLC16A3, SLC35G5, SLC39A4, SLC51B, SLC6A18, SLCO5A1, SMIM10, SMIM17, SMPD3, SMPDL3A, SOST, SPDYE2B, SPDYE8, SPINK13, SPTAN1, SRPK3, STARD3, STX11, TAS1R1,
TAS2R10, TAS2R43, TAS2R50, TBATA, TBPL2, TBXT, TCAF2, TFEC, TGM1, TGM6, THPO, TMDD1, TMEM119, TMEM156, TMEM235, TMEM238, TPH1, TPPP, TTC36, TYR, UBE2U, UPK3A, USP17L2, VTCN1, VWA1,
WDR89, XRCC1, ZNF19, ZNF662, ZNF726, ZNG1E, ZPBP

Silenced gene: BCL7A
